# BRD-K56884305

Organism: Homo sapiens
Source: Harmonizome dataset LINCS L1000 CMAP Chemical Perturbation Consensus Signatures
Set type: small molecule perturbation
Association: gene-small molecule associations by differential expression of gene following small molecule perturbation
Measurement: gene expression by L1000 assay

Increased expression (230):
CLDN8, SLC15A2, ABCD4, RNPS1, CTSG, PHF21A, PKDREJ, RPS27, PPIP5K1, AZU1, ZBTB3, FAM117A, ELANE, PI4KB, QSOX1, MAP2K5, RPS13, ERO1B, KLK1, WIPF2, IL3RA, CCDC71, IL6R, FLAD1, ATP6V0A1,
TSPAN2, IP6K1, WDR37, MMP28, HEXA, FOXO4, METTL25B, TRAF6, IST1, EXOC6B, GCG, NANOG, SCAMP5, ZNF410, ATP8B4, LIPF, NOVA1, YY1AP1, TUBAL3, BANP, EDEM3, ANKRD13C-DT, HSD17B2, WDR25, MT1F,
TPP1, CELA2B, CRYGB, GAN, SIGLEC6, GPATCH2L, INPP5B, DDIT3, ACACB, PKNOX1, LIN28A, MINPP1, SLC9A2, EAF2, PRTN3, ATG16L1, CST3, VAV1, PTK2B, FGF12, GOLPH3L, INTS15, SYK, ZNF484, CASC3,
ABRAXAS2, ZNF254, MCOLN3, MYL1, LINS1, VSIG10, TTI2, OLIG2, UBE2Q1, NR5A2, ATP4B, NARF, INSL5, RNASE3, JAM2, ZNF646, PIWIL1, NUP133, CLCA1, CCDC186, SLC26A3, SCPEP1, CCDC121, SEC61G, EIF4EBP2,
RSBN1, ALDH6A1, GPBP1L1, RAF1, SUMO1, CHMP1A, MTM1, HESX1, CCL27, SMG8, TFIP11, CORO7, FOXJ2, CA4, GATA6, TPMT, SELPLG, CPA1, E2F6, FIP1L1, DCXR, GKN1, KCNJ5, FICD, KCTD2,
RPL30, VPS4A, WDTC1, RDH5, C2orf42, USP29, LDAH, ARL4A, XIAP, NPPB, R3HCC1L, REG3A, HLX, NDUFAF5, RMC1, HHLA2, VPS33B, SARAF, AACS, TRIM23, L1TD1, DPYSL4, P2RY1, DGKI, AKAP17A,
PTN, PLEKHM1, MAX, PRG2, MCOLN1, SLC28A2, DNAJC3, PNLIPRP2, GNA12, TTC23, PHLPP2, FOXJ3, TMEM50B, RNF187, RBM12B, RPS6KA2, MUC6, PIAS1, ZNF480, STAP2, SUPT5H, LINC02249, WIPI2, NPLOC4, VASH2,
ZNF263, GRN, CBFA2T3, SNX29P2, BCAN, ALKBH1, ACAD8, DCX, CELA2A, TLK2, PLCXD1, TERF2, AP4E1, GCC1, ZNF292, NXF1, POLR2A, TMEM164, LRRC2, SPINK2, OR1F1, ZSCAN5A, B4GALT3, SUCO, NPC2,
STRADA, LRCH4, ADTRP, SIKE1, NUDT11, ATG14, CBLIF, EGLN1, CYB5R1, CSNK1D, PPP4R2, RPLP0, ALB, USP21, SEC22A, TDRD1, ADCY8, IFT27, HAUS6, TRIM52, SCNM1, PCSK1N, DIAPH2, SNIP1, CHI3L1,
PNLIP, GTF2E2, SCG5, CA2, TENT5C

Decreased expression (189):
MAL ITGB1 TGM2 RAI14 TACSTD2 FN1 COL4A1 MFAP2 GPRC5A DDX21 GALNT2 MUC5B RBM3 NTM ERBB3 ZFHX3 OTOF ELOVL5 CRH MAGEA3 TEX28 NKX3-1 LEF1 CYP2D7 MCAM
TBC1D2 MAGEA12 CHAD VWA8 OSBPL10 PITX1 LBR SLC22A7 RASL12 KPNA3 PLXDC1 ASAP1 TPM1 PTPN3 FXYD3 TGFBI AQP5 TPX2 TMEM204 NOTCH3 LDHA PDE3B LRRC32 GRAP2 S100A2
SRPX2 CLDN4 KPNB1 IFITM1 KCNC3 MPZL2 CCDC102B LHFPL6 FAT4 LPO RCBTB2 SPON2 INO80D PRB3 PTPRU FOLH1B HNRNPR NPR3 ALPP AXL PIGB TRIP10 TEAD3 TPD52 UNC45A
EVPL GRM8 PSMB7 COL10A1 SLPI SFN INHBA PRB4 PSMD14 SEPTIN8 PGLYRP4 ENTPD1 SFTPA2 BMPR1B PALLD COL5A1 COL4A2 CTDSPL PGGHG TCERG1 RAMP3 DDX39A MYH10 SULF1 FHL2
TCIM ZC3H7A KAZN LOXL2 ITPR3 DLX6 PARN PTPN12 PTPRCAP IFT88 U2SURP SPRR2B GPR20 LAMB1 RB1 HES1 TUBB2A PPA1 OVOL1 PRB1 DIRAS2 COL3A1 MSLN DOCK9 SHOX
SUCLA2 POSTN GADD45A B3GNT3 ELN ATP11A MECOM TOMM20 DNAAF11 MAPK9 RPL14 SLC10A1 LIMCH1 BGN ACADL ACTA2 PUS7 PMEPA1 TRIP13 MMP11 ZNF239 CYP26B1 KANK2 NR2F2 PTP4A3
CEACAM5 ABHD11 MUC1 EPB41L2 NEUROD4 SEH1L PRSS22 ATF6B NPM1 EDNRA SEMA3B KRT7 SORD VWA1 LIMS1 BPHL ATIC CHST2 TARS1 IGF1R ACOX2 ZNF536 JPT2 IFT81 SUPT20H
OLFML2B TMEM14A DHRS12 ID1 PAICS POLR1E NPAS2 FAM149A BPIFA1 EHBP1 UBXN4 SYDE1 COL5A2 BAG1
